BB-62-MS83_0.01uM
Homo sapiens, Harmonizome dataset NIBR DRUG-seq U2OS MoA Box Gene Expression Profiles

Dose=0.01uM, (R)-3-Cyclopentyl-2-[4-(4-methyl-piperazine-1-sulfonyl)-phenyl]-N-(5-morpholin-4-yl-thiazolo[5,4-b]pyridin-2-yl)-propionamide targeting GCK (Novartis, 59463485)

Link: https://pubchem.ncbi.nlm.nih.gov/compound/59463485
Set type: drug perturbation
Association: gene-drug perturbation associations by differential expression of gene following drug perturbation
Measurement: gene expression by RNA-seq

Increased expression (20):
APRT, MFAP2, SSR4, GAPDH, GNAS, CDC20, TIMP1, KRT17, CRABP2, CDCA4, S100A2, PEF1, CSNK2B, ANXA2, POLR2M, CST3, CIB1, STXBP6, KISS1, PTRHD1

Decreased expression (73):
- MAGEA11 (MAGE family member A11)
- MAGEF1 (MAGE family member F1)
- UBE2E3 (ubiquitin conjugating enzyme E2 E3)
- ATP5F1B (ATP synthase F1 subunit beta)
- MCM10 (minichromosome maintenance 10 replication initiation factor)
- CLPTM1L (CLPTM1 like)
- RPL23A (ribosomal protein L23a)
- RPS23 (ribosomal protein S23)
- GHITM (growth hormone inducible transmembrane protein)
- MPC1 (mitochondrial pyruvate carrier 1)
- CMPK1 (cytidine/uridine monophosphate kinase 1)
- EDN2 (endothelin 2)
- HNRNPD (heterogeneous nuclear ribonucleoprotein D)
- DHRS2 (dehydrogenase/reductase 2)
- TMEM138 (transmembrane protein 138)
- HDAC2 (histone deacetylase 2)
- COPS6 (COP9 signalosome subunit 6)
- CMBL (carboxymethylenebutenolidase homolog)
- SLC25A21 (solute carrier family 25 member 21)
- TOMM5 (translocase of outer mitochondrial membrane 5)
- RPAIN (RPA interacting protein)
- KMT5A (lysine methyltransferase 5A)
- TFRC (transferrin receptor)
- POLA2 (DNA polymerase alpha 2, accessory subunit)
- TUBB6 (tubulin beta 6 class V)
- LAMTOR5 (late endosomal/lysosomal adaptor, MAPK and MTOR activator 5)
- NEFL (neurofilament light chain)
- FBXO22 (F-box protein 22)
- IER5 (immediate early response 5)
- HLA-B (major histocompatibility complex, class I, B)
- VARS2 (valyl-tRNA synthetase 2, mitochondrial)
- NDUFAF8 (NADH:ubiquinone oxidoreductase complex assembly factor 8)
- ELAVL1 (ELAV like RNA binding protein 1)
- TRMT5 (tRNA methyltransferase 5)
- SURF6 (surfeit 6)
- COX17 (cytochrome c oxidase copper chaperone COX17)
- ATG3 (autophagy related 3)
- SEC11A (SEC11 homolog A, signal peptidase complex subunit)
- IER3IP1 (immediate early response 3 interacting protein 1)
- RPS27A (ribosomal protein S27a)
- RPL30 (ribosomal protein L30)
- MCM3 (minichromosome maintenance complex component 3)
- COLEC12 (collectin subfamily member 12)
- MRPL48 (mitochondrial ribosomal protein L48)
- DEF8 (differentially expressed in FDCP 8 homolog)
- CALM2 (calmodulin 2)
- RBM3 (RNA binding motif protein 3)
- NAP1L1 (nucleosome assembly protein 1 like 1)
- FXR1 (FMR1 autosomal homolog 1)
- PDCD5 (programmed cell death 5)
- CENPW (centromere protein W)
- RPL17-C18orf32 (RPL17-C18orf32 readthrough)
- CLNS1A (chloride nucleotide-sensitive channel 1A)
- PXMP2 (peroxisomal membrane protein 2)
- TPM1 (tropomyosin 1)
- OAT (ornithine aminotransferase)
- UQCRFS1 (ubiquinol-cytochrome c reductase, Rieske iron-sulfur polypeptide 1)
- TMPO (thymopoietin)
- RPS8 (ribosomal protein S8)
- PSMG4 (proteasome assembly chaperone 4)
- PRCP (prolylcarboxypeptidase)
- TFDP1 (transcription factor Dp-1)
- FHL2 (four and a half LIM domains 2)
- SRSF3 (serine and arginine rich splicing factor 3)
- DNAJC5 (DnaJ heat shock protein family (Hsp40) member C5)
- BEX2 (brain expressed X-linked 2)
- TXNL4A (thioredoxin like 4A)
- NCK2 (NCK adaptor protein 2)
- SIRT6 (sirtuin 6)
- SLC25A44 (solute carrier family 25 member 44)
- WAC (WW domain containing adaptor with coiled-coil)
- LRRC42 (leucine rich repeat containing 42)
- RACGAP1 (Rac GTPase activating protein 1)
